CPC006 HCC515 6H-imd 0354-10.0
Homo sapiens, Enrichr library LINCS L1000 Chem Pert

Set type: genes differentially expressed after treatment with a drug or compound
Resource: https://clue.io/

Up-regulated or higher (81):
- AQP1 (aquaporin 1 (Colton blood group))
- ATF4 (activating transcription factor 4)
- ARHGAP33 (Rho GTPase activating protein 33)
- PNLIPRP2 (pancreatic lipase related protein 2 (gene/pseudogene))
- KXD1 (KxDL motif containing 1)
- ATXN10 (ataxin 10)
- MNAT1 (MNAT1 component of CDK activating kinase)
- COL1A1 (collagen type I alpha 1 chain)
- PLCE1 (phospholipase C epsilon 1)
- NOTCH1 (notch receptor 1)
- FDFT1 (farnesyl-diphosphate farnesyltransferase 1)
- EIF4E (eukaryotic translation initiation factor 4E)
- DAP (death associated protein)
- DNMT3L (DNA methyltransferase 3 like)
- CDHR1 (cadherin related family member 1)
- FBXL12 (F-box and leucine rich repeat protein 12)
- CELF2 (CUGBP Elav-like family member 2)
- ART1 (ADP-ribosyltransferase 1)
- RAC2 (Rac family small GTPase 2)
- FAIM (Fas apoptotic inhibitory molecule)
- CARMIL1 (capping protein regulator and myosin 1 linker 1)
- ADH5 (alcohol dehydrogenase 5 (class III), chi polypeptide)
- C2CD5 (C2 calcium dependent domain containing 5)
- CERS4 (ceramide synthase 4)
- SLC27A3 (solute carrier family 27 member 3)
- ADCY2 (adenylate cyclase 2)
- C5 (complement C5)
- TGM2 (transglutaminase 2)
- EPHA3 (EPH receptor A3)
- GUF1 (GTP binding elongation factor GUF1)
- APOE (apolipoprotein E)
- DCTN5 (dynactin subunit 5)
- RFPL2 (ret finger protein like 2)
- LOXL3 (lysyl oxidase like 3)
- SYK (spleen associated tyrosine kinase)
- AGO2 (argonaute RISC catalytic component 2)
- AGRN (agrin)
- FZD3 (frizzled class receptor 3)
- APEH (acylaminoacyl-peptide hydrolase)
- BCR (BCR activator of RhoGEF and GTPase)
- UBQLN2 (ubiquilin 2)
- KIF5C (kinesin family member 5C)
- CCL25 (C-C motif chemokine ligand 25)
- CLDN7 (claudin 7)
- DPT (dermatopontin)
- HSD17B11 (hydroxysteroid 17-beta dehydrogenase 11)
- EMC7 (ER membrane protein complex subunit 7)
- GAR1 (GAR1 ribonucleoprotein)
- CPD (carboxypeptidase D)
- DHRS7 (dehydrogenase/reductase 7)
- GTF2H2B (general transcription factor IIH subunit 2B (pseudogene))
- CEP76 (centrosomal protein 76)
- ARID5B (AT-rich interaction domain 5B)
- ALG8 (ALG8 alpha-1,3-glucosyltransferase)
- ZNF10 (zinc finger protein 10)
- PTK2B (protein tyrosine kinase 2 beta)
- COPS7A (COP9 signalosome subunit 7A)
- PSMB5 (proteasome 20S subunit beta 5)
- DNTTIP2 (deoxynucleotidyltransferase terminal interacting protein 2)
- CDK4 (cyclin dependent kinase 4)
- AAK1 (AP2 associated kinase 1)
- SMC1A (structural maintenance of chromosomes 1A)
- GRN (granulin precursor)
- ASRGL1 (asparaginase and isoaspartyl peptidase 1)
- EIF4B (eukaryotic translation initiation factor 4B)
- PAX4 (paired box 4)
- BCL10 (BCL10 immune signaling adaptor)
- ERLIN1 (ER lipid raft associated 1)
- BTF3P11 (basic transcription factor 3 pseudogene 11)
- CCR9 (C-C motif chemokine receptor 9)
- INVS (inversin)
- CD244 (CD244 molecule)
- ALDH1A3 (aldehyde dehydrogenase 1 family member A3)
- DCTD (dCMP deaminase)
- UGCG (UDP-glucose ceramide glucosyltransferase)
- RNF34 (ring finger protein 34)
- HMX1 (H6 family homeobox 1)
- ERAP1 (endoplasmic reticulum aminopeptidase 1)
- ANP32A (acidic nuclear phosphoprotein 32 family member A)
- HNF4G (hepatocyte nuclear factor 4 gamma)
- ACKR4 (atypical chemokine receptor 4)

Down-regulated or lower (30):
API5, ARL1, BCAR3, CDC16, CDH4, CEP135, CREBBP, CRK, DDX19A, DLGAP1, DPY19L2P2, EED, FAH, GNAS, HLTF, HSPH1, ITIH4, MELK, NAV2, PEX11A, PRKCI, RPL39L, RRN3, TP53BP1, ZNF783,
ZNF821, ZNF83, ZNF862, ZNF91, ZNHIT2
